Organism: Homo sapiens
Source: Enrichr library LINCS L1000 Chem Pert
Set type: genes differentially expressed after treatment with a drug or compound
Resource: https://clue.io/

Up-regulated or higher (84):
MLNR, NPR2, TAF1D, ASB4, RENBP, ACSF2, NPC1, TMEM161A, CYP51A1, DMWD, ADRA1A, SERPINB3, RPL18, PLP2, NRG1, NEU2, SLC38A6, PLCB3, PDLIM4, ITCH, ATP6V0A1, KERA, RFX1, RNASEH2A, LOX,
PMS2P5, AVEN, SLC30A10, DCSTAMP, PLSCR2, RIMS2, PLS3, AFF1, BMP10, SLC14A2, PLP1, SIKE1, BRCA2, IL13RA1, PTK2B, UTP14A, ADAM19, RFPL2, DTNA, CDC14B, PGGT1B, RAB11FIP2, HAVCR1, L1CAM, APMAP,
SRPK3, ZFP36, ATP6V1C1, PLXDC1, SLC3A2, IFNGR1, CHML, RRN3, PLIN3, ARIH1, ATP6V0E1, KRIT1, SLC22A1, ITGA10, SLC29A1, BEX4, MDN1, AP1S1, SSTR3, EPOR, PPFIBP1, PLXNA1, KNOP1, LPCAT3, KCND3,
ITGB5, IER3IP1, C6orf62, TRPM3, WBP1L, WASHC3, ITGA2B, IL27RA, SUV39H1

Down-regulated or lower (70):
PPP2R5A, CSRP1, PIK3R4, PRPF18, BHLHE40, PAX8, GMFB, BRCA2, DPP3, APOBEC3G, SNHG20, SORBS3, AFM, OR10J1, GABRA4, DYNC1LI2, HESX1, KLF3-AS1, STAT3, FAM149B1, DHX29, ZNF821, CREBBP, AMDHD2, XPO7,
CDC25B, CYP4B1, CRYGC, DNM1, BET1, HGF, ABCA6, BLNK, KLHL9, BAMBI, CCL5, ADI1, APOC4, PSMD2, FBXL12, CD84, H4C4, ABCA5, CD63, CCDC88A, CCL11, ASPH, DSG2, MROH9, DCAF8,
ATRX, DNAH3, BLOC1S1, AICDA, EHMT1, TBP, ALDH3B1, AOX1, NR4A3, CYB5B, ASGR2, TBXA2R, BTBD7, BTD, AP3S2, TMCO1, ZNF862, ACO2, MAPKAPK2, ABHD2

Gene set: CPC006 OV7 6H-curcumin-48.0
